Organism: Homo sapiens
Source: Enrichr library RNAseq Automatic GEO Signatures Human
Set type: genes differentially expressed between conditions of a GEO RNA-seq study

Up-regulated or higher (250):
ABCB10, ABCE1, ACTL6A, ADGRA3, ADISSP, ADSL, ALDH1B1, ALKBH2, ANAPC1, ARHGAP11A, ATAD2, ATAD3A, ATIC, BCCIP, BOP1, BRCA2, BRIX1, BYSL, C1QBP, C4orf46, CACYBP, CCDC86, CCNA2, CCNB1, CCT4,
CDC25A, CDC45, CDK1, CHAF1A, CHEK1, CIP2A, CLNS1A, CLUH, COA7, CSE1L, DCUN1D5, DDIAS, DDX10, DDX18, DDX21, DEK, DEPDC1B, DFFA, DHX33, DHX37, DIMT1, DKC1, DNA2, DNAAF5, DSCC1,
EARS2, EIF3B, EIF5A, ERCC6L, ESCO2, EXO1, EXOSC2, FAM216A, FANCD2, FANCI, FARSA, FARSB, FBL, FBXO5, FEN1, FIGNL1, GALNT14, GAR1, GART, GCN1, GCSH, GEMIN4, GEMIN5, GINS1, GINS2,
GNL2, GPATCH4, GPR63, GTF3A, GTPBP4, HAUS6, HDHD5, HEATR1, HELLS, HMGB1, HNRNPAB, HNRNPF, HPDL, HSPD1, IFRD2, IPO5, KARS1, KIF11, KIF20B, KLHL15, LAS1L, LBR, LMNB1, LMNB2, LRFN4,
LYAR, MAD2L1, MAK16, MAP6D1, MCM10, MCM2, MCM3, MCM6, MCM7, ME2, MIS18A, MIX23, MRPL3, MRPL4, MRPS34, MRTO4, MSH2, MTAP, MYC, NAF1, NARS2, NASP, NAT10, NCAPD3, NDC1,
NHP2, NOC2L, NOL11, NOLC1, NOM1, NOP14, NOP16, NOP56, NOP58, NOP9, NPM3, NUCLEOLIN, NUDCD1, NUP107, NUP155, NUP160, NUP188, NUP210, PA2G4, PAICS, PARPBP, PDCD11, PDSS1, PELP1, PES1,
PFAS, PI4K2B, POLA1, POLD1, POLD2, POLR1A, POLR1B, POLR1E, POLR1G, PPAN, PPAT, PPID, PRC1, PRKDC, PRMT3, PRMT5, PUM3, PUS1, PUS7, RACGAP1, RAD18, RAD51AP1, RAN, RANBP1, RBFA,
RBM28, REXO4, RFC3, RIF1, RLIG1, RP11-746P2.3, RP5-862P8.2, RPA1, RPF2, RRM1, RRM2, RRP1, RRP1B, RRS1, RSL1D1, RUMY4, RUVBL1, SAPCD2, SCLY, SEH1L, SET, SF3A3, SHLD2, SIGMAR1, SKP2,
SLC25A19, SLC25A32, SLC35F2, SMC1A, SNRPD1, SNRPF, SORD, SPC25, SSRP1, SUPT16H, SURF6, SYNCRIP, TCOF1, TCP1, TFAP4, TFDP1, THOP1, TK1, TMEM201, TMEM97, TMPO, TOMM40, TRAP1, TSR1, TTLL12,
TUBA1B, TWNK, TXLNG, UBA2, UBP1, UHRF1, UTP18, UTP20, UTP25, VARS1, VKORC1L1, WDHD1, WDR12, WDR3, WDR43, WDR5, WDR75, WDR77, WDR90, XPO4, ZNF239, ZNF485, ZNF511, ZWILCH, ZWINT

Down-regulated or lower (250):
STXBP2, LGALS1, INPP5D, ANKRD30BL, LRCH4, CAPS, AP002530.2, DLGAP4, DYRK1B, ITGB4, CCDC92, PPP2R5B, NBR1, MYRFL, TMPRSS3, TMEM79, ARHGEF40, TMC4, INPP5J, MAPRE3, RBP2, ZNF467, EPHB6, ANKK1, ZDHHC8BP,
STAT2, PKNOX2, CFAP144, TSHZ2, TRIM53AP, GRN, TECPR1, ARMH1, TANC2, PRSS8, HID1, H2AJ, MIR1915HG, IMPG2, ANO7L1, RP11-134G8.2, ACADVL, MPZL3, TTYH3, SOS2, CPEB4, MOV10, WIPF1, PRRT2, SERPINE3,
MAPK8IP3, TDRD7, CAPG, ZNF185, SLC45A2, EFHC1, ARSA, H2BC8, ENDOV, TMEM8B, SHISA4, PACSIN1, TP53INP1, CRIP1, SLC25A29, RTL5, CD82, IRF1, TP53I3, GTF2IRD2B, CCDC88B, MAGED2, KRCC1, PTPN6, SMIM5,
APOBEC3F, BST2, RHOG, OSBPL7, CLDN19, CEACAM19, AC009022.1, ZSCAN30, EPHX1, TP53INP2, SAMD9, ARHGEF10L, TRIM51EP, RP11-885B4.2, YIPF3, FADS2B, SPATA20, TNNI1, NACAD, VSIR, SERINC2, SPINT1, UNC13D, TMPRSS6, SGK1,
FGR, MYH7B, ZNF862, TMEM229B, FAM170A, ALAS1, TMEM44, HELZ2, B3GALT4, PCDHB15, SLC18A3, RAB4B, NHSL3, SLC44A3, AQP2, EPHB2, PLXNB3, CNTN6, NRBP2, ZNF226, PRRG2, CTNNBIP1, MST1P2, LPP, DNAJC4,
PINK1, OS9, C19orf38, ATP2B4, MICAL1, TPM1, LRP10, EVA1B, CX3CL1, DTX3L, CCDC159, CLEC17A, SLC22A15, POLD4, KCND1, KALRN, MTMR9LP, FMO5, MXD4, PLEKHM1P1, IRF9, ORAI2, RPS9P1, SMIM14, TMEM234,
ARHGEF38, BAZ2B, ENTPD8, UBE2H, DDX60L, BSDC1, SACK1E, THBS3, YPEL5, RHOC, TJP3, LAMB2, GOLGB1, ITIH4, CFLAR, HMOX1, TBC1D10C, PGPEP1, TTLL3, CORO1B, IFI35, ZFYVE1, HSPB7, CACFD1, MYL6,
NR4A2, LASP1, BPI, RGL2, CYB5D2, DDAH2, CACNA2D3, RP1-34B20.4, GJB1, CCDC24, WBP1L, NAALADL2, CALCOCO1, OSBPL2, LRP1, CPNE5, SEMA3B, CLCNKA, RP11-432B6.3, PRMT2, NOXA1, ANXA6, RALGPS1, SATB1, MAN2B2,
PLD3, PLXNB1, KRABD2, H3C10, TSPAN14, ANKRD20A2P, CDH26, PADI6, APOBEC3G, H3C6, CD163L1, HDAC6, RSRP1, CYTH2, ADHFE1, RHBDF1, NECTIN2, CCNDBP1, AL513122.2, TNFRSF14, TMEM175, ZNF117, TOM1L2, DRC11, TMUB2,
C1orf210, TBC1D2, SGSM2, CLIP2, CALHM3, NFAT5, AC090958.5, CARD14, AP1G2, WNT4, GOLGA2, TG, HSD17B3, TSPAN31, MVP, ANKRD35, ZER1, SMPD1, CAPN5, TAPBPL, H4C8, AAK1, NPHP3, RARG, RAB5B

Gene list: Landscape Alternative Aggressive Cancers GSE141633 1
Study: GSE141633
